Organism: Homo sapiens
Source: Enrichr library L1000 Kinase and GPCR Perturbations
Set type: genes differentially expressed after knockdown, knockout, mutation or overexpression of the named gene
Resource: https://clue.io/

Up-regulated or higher (300):
TMEM94, NR2F6, FLJ11710, PIN1P1, GPR25, GNGT1, ZNF771, CBFA2T2, RPL37, SCARB1, JAK3, DDX4, IL21, ALDOC, GRIK5, KLHL35, SLC26A1, FAM106A, PIWIL2, RAB6A, PIWIL1, PITX3, PRKCG, AVPR1A, CHRND,
PRLR, CDK7, B3GALT5, LYRM9, DYNC2I1, C10orf95, DHDDS, NOP14-AS1, HOXD3, IGSF9B, RPS19, VENTXP1, PPARA, DHRS7, IGHA1, XCR1, PLA2R1, HAGH, SLC24A1, DYRK1B, MAPKAPK5-AS1, ANKRD53, GIPR, PCDHGA11, FGF21,
TP53TG5, SLC25A31, MAGEB3, CDK13, NPC1, ATP2B3, MGC13053, DUX4L8, FOXD3, SLC2A4, TUBAL3, ZNF362, PPARD, N4BP2L1, FAM224A, TBKBP1, HNF4A, ZNF80, GRIN1, CT62, LY6G6E, AGAP2, SPAG11A, GREM2, RPS16,
ZNF41, WDR59, TBX1, PEX16, ZFTRAF1, PSKH1, RPL13, PCGF3, LOC100127886, SCNN1D, VPS33A, RXFP3, GHR, RAD21L1, MAPK8IP3, ZZEF1, TNXB, HCRTR1, SCN9A, LOC254896, SLC4A10, HAS1, TSKS, CTIF, FGF18,
KIF25-AS1, MGAT3, S1PR5, TRMT44, ARID3A, GOLGA1, HOXD9, P2RX3, HAND2-AS1, QPCTL, ZNF224, GNAT1, GUCY2F, LOC399904, ZNF688, SLC9A5, UBXN1, C3orf36, IGH, MLL4, BOK, GCKR, C13ORF41, TRBV10-2, ASIC3,
BRAP, CEBPG, CLCN7, KLF17P1, HEATR6, FLJ13224, PGK2, SIRT2, HTR7P1, KNL1, SLC49A3, TLX2, CDKN2A-AS1, TAS2R9, CCDC106, MMP24, TRMT9B, FKBP8, INO80B, MBL1P, GCM2, FBXO24, ZNF358, NLGN3, MYF5,
BAIAP2, ESPN, SURF1, ACOXL, GABARAPL3, MROH9, VPS53, GNRH1, RAB9BP1, MAU2, CPLANE2, CCDC144A, FOXL1, GCM1, CNGB1, SP3P, SLC25A42, CCAR2, SNTG2, VPS41, CDKN2D, LOC100130354, HES2, GALT, H2BC11,
PPFIBP2, OTOF, SYCE1L, ITGA2B, PVT1, HTR7, OSBPL2, ADRA1A, DRD4, GID4, S1PR2, RTEL1, SOCS3, LTB4R2, NPHP1, RPA4, SYT12, BPESC1, MTRF1L, NPAS1, PDX1, RAX, SCN11A, ATXN2L, YIPF1,
SERGEF, KCNA4, SLC18A3, LFNG, ADARB2, SSTR5, CES1P1, CCDC40, ZBTB33, HCN2, DNAJC4, ERP44, SARDH, TBX4, CYP2W1, HPS1, HRH3, PRG4, POLL, DDR1-DT, AMELX, ULK1, ZNF471, CCDC92, VWA7,
WIPI2, TTC38, INSRR, GLP2R, IFNW1, NTN3, ZNF157, LAMA1, NEU2, LZTS1, GPX5, ZNF343, ZNF81, RECQL5, PRDM11, AP4E1, MATN4, OR3A2, SMAD6, SOX1, FLJ20712, NEUROG3, ARHGEF4, NBR2, OR2J2,
TRPC5, FAM89B, KRT3, PDZD7, VHL, SNRNP200, PCDHA10, IL17A, CACNA1B, LOC100130741, BMS1, UCN, TCF3, NR1I2, PCDH11X, HOXA6, CACNA1E, ZBTB7A, ATG4B, PRX, SHH, RBM17, ACAD10, CRYGC, HBP1,
ANKS1B, LOC440792, SLC4A5, ZSCAN2, LHX5, OR3A1, RPAP1, SMIM14, SPSB3, LOC100287483, ASCL2, FUT7, ARSD, MACO1, KCNC2, FNDC8, RFPL3S, OR10H2, MAP2K5, CSNK1G1, MRM1, RPS15, FSCN2, RAVER2, NRDE2

Down-regulated or lower (300):
A4GNT, ABHD5, ACKR5, ADAM20, ADAMTS8, ADGRE3, AKAP5, AMELY, ANGPT4, AOC2, AP4S1, AP5M1, ARHGAP11A, ARK2N, ARR3, ART1, ATAD5, ATF6B, ATG10, ATG7, AUNIP, BCAP29, BIRC5, BRCA1, BRCA2,
BTNL2, BUB1, CD28, CDC14A, CDC20, CDC25A, CDC45, CDC5L, CDC6, CDK1, CDKN2A, CENPQ, CEP72, CEP97, CFAP74, CFL1, CHAF1B, CHRNB3, CHST4, CLDN11, CLEC4E, CLN6, CNGB3, CNTN5, COL19A1,
COX10, CRHR2, CTNNA3, CYLC1, CYP19A1, DBR1, DCLRE1B, DNAH3, DNAI2, DNAJC22, DR1, DRC4, DSCC1, E2F1, EEF1E1, EEF2KMT, EFNA5, EFR3B, ERCC4, ERCC6L, ERO1A, ESR1, EWSR1, EXO1, EXOG,
EYA4, FAM204A, FAM76A, FAM86C1P, FANCC, FASLG, FBXO22, FEN1, FGF23, FHL2, FOXRED2, FRMD4B, FRS3, GABRR2, GHRHR, GINS3, GLE1, GMNN, GPATCH4, GPR107, GPR45, GPR75, GPRIN2, GTF2A2, GUCY1B2,
HECW1, HLA-DRB4, HMGXB4, HMMR, HNRNPA3P1, HTR1D, ICMT, IDI2-AS1, IFNA6, IFNA7, IFT56, IGHG1, IKZF2, IL1RAPL2, IL5RA, INCENP, INPP5E, IPO5, ITGAE, KCNA3, KCNC4, KCNE2, KCNQ3, KHSRP, KIF15,
KIF18B, KMT2D, KRT38, KRT84, LCOR, LIMD1, LMTK2, LOC100127972, LOC730227, LOXL1, LPAL2, LRRC37BP1, MAGOH2P, MAP3K13, MAP3K14, MAP7D3, MASP1, MATR3, MBOAT7, MC5R, MCM3AP, MCM5, MCM6, MED31, METTL4,
MLLT10, MRPL44, MRPS16, MTA2, MTNR1A, MTNR1B, MYH15, NACA2, NBPF10, NCKIPSD, NCR1, NDUFB6, NENF, NF2, NFKB1, NFRKB, NLE1, NOL10, NOL12, NOL6, NPAT, NPY2R, NUFIP1, NUP205, NUP88,
NXT2, OAZ3, ONECUT1, OR52A1, OR5I1, OR7C1, OR7E24, OSGIN2, OTUD4, PACC1, PARP1, PATZ1, PCDHGB6, PCNA, PCNX1, PDE12, PER2, PGM1, PGRMC1, PHF2, PHLDB1, PHLPP2, PHTF2, PKD2L2, PKMYT1,
PKN2, PLAC4, PLK4, POFUT2, POLR1E, POLR1F, POLR2J4, POLR3F, POU4F2, PPP2R1B, PPP2R5A, PRIM1, PSMC3IP, PSME2, PYGO1, PZP, QTMAN, RAD51, RAD51D, RAD54L, RANGAP1, RBBP9, RBL1, RBMY2FP, RCAN3,
RERE, RFC3, RGS7, RHBDD3, RNASEH2B, RNF8, RPA1, RPL10L, RPL17, RPL22, RPL27, RPL5, RPS3A, RPS6, RRAGA, RRH, RRM1, SCLY, SETD2, SIRPB1, SLC11A1, SLC5A7, SLC6A6, SMARCD1, SMC2,
SMCHD1, SMG6, SMIM2, SRF, SSX7, ST7L, SUV39H1, SUV39H2, TAAR3P, TAF4B, TAS2R7, TBL1Y, TELO2, TEX10, TEX13B, TFDP1, TFEB, TM2D1, TMX1, TNFRSF21, TOE1, TOP3A, TRAIP, TRIM3, TRPC7,
TRPM3, TUBA4B, TYMS, UBA3, UBIAD1, UPK2, URB2, UTF1, VNN2, VPS13D, VPS45, WDHD1, WDR4, WDR77, WNT16, WSCD2, YY2, ZCCHC4, ZNF202, ZNF208, ZNF215, ZNF280B, ZNF3, ZNF507, ZNF639

Gene list: MST1R knockdown 96h HT29
